# THRAP3

Organism: Homo sapiens
Source: CM4AI KOLF21J CRISPRi Gene Perturbation Atlas, Harmonizome

Up-regulated genes (247):
ABCC9, ABCG5, ABHD12, ABRA, ACIN1, ACSL5, ACSL6, ADPRS, AGTR1, ALDH3B1, ANGPTL5, ANKEF1, APLNR, APPL2, ARFIP1, ARSF, ATG16L2, ATN1, ATP1A4, BTBD16, BUD13, C1QTNF9, C22orf31, C8G, CACNA1S,
CAPN6, CAPNS2, CASP3, CATSPERB, CCDC197, CCDC27, CCSAP, CD19, CD34, CD84, CDC73, CEBPE, CEP295NL, CFAP65, CGA, CHD4, CHRNA2, CIMAP1B, CLDN2, CLU, CNTFR, COG5, COL22A1, COL6A5, COL7A1,
COX8C, CPA3, CPE, CPN2, CSAG2, CSKMT, CSPG4, CST1, CST7, CTXN2, CYP26B1, CYP26C1, CYP2A6, CYP2C19, DAZAP2, DEMA1, DENND4B, DGAT2L6, DGCR8, DHX15, DLX3, DNAI7, DSG1, EDDM3A, EGR3,
ERAP2, ERV3-1, EXOC6B, FAM133B, FAM81B, FBXW4, FCMR, FGD2, FGF6, FOXD1, GFY, GJC2, GNAQ, GOLGA6B, GPX6, GRAPL, GSC2, GSS, GSTM5, GSTP1, GZMA, HES1, HNF4A, HPX, HTD2,
HTR6, IGFL2, IKBKB, IKZF5, INTS5, ISLR, ITGB2, ITPKA, KCNA2, KCNRG, KLK14, LGALS9, LHX5, LIX1, LMOD2, LPA, LPAR5, LRRC25, LRRC43, LRRTM4, LSM5, LTC4S, LYN, MAGEA2B, MAGEB17,
MAGEB3, MAGEB4, MAPK8IP2, MCHR2, MEIOSIN, MEIS2, METTL22, MMP12, MR1, MRC1, MSANTD5, MSR1, MT1M, MUC13, MUC20, MUC6, MYLK2, MYO1E, NANOS2, NCOA7, NEUROD2, NFE2L2, NKX6-2, NLRP14, NLRP5,
NOL9, NR2F2, NT5DC4, OOSP3, OR14A2, OR1M1, OR51B5, OR52E5, OTOS, OVOL3, P2RX2, PACSIN1, PADI1, PAIP2B, PARVG, PAX8, PCDHGA9, PCK1, PDC, PDXDC1, PDYN, PEAK3, PGA5, PITX2, PLCXD2,
PLGLB2, PNMA6F, POF1B, POLR3GL, PPFIBP2, PPP1R9A, PRDM6, PRH2, PRM1, PSMF1, PTGES2, PTHLH, PTP4A1, QRFP, RAB44, RETSAT, RHOXF2, RPL17, RPL30, S100A1, SAMD9, SBSN, SDR16C5, SLC22A6, SLC25A41,
SLC25A42, SLC2A2, SLC38A3, SLC39A5, SLC51B, SMPD1, SOX17, SPATA4, SPATA6L, SPATS1, SPHK1, SPRR1B, SRMS, STX1B, SUPT5H, SYT15, SYTL4, TBATA, TBC1D3B, TBC1D5, TBX10, TEP1, TEX13C, TEX36, TGM6,
TM4SF1, TMEM275, TNNI2, TPBGL, TPM2, TREX2, TRIM7, TSPAN33, TTC24, TTC9B, TTYH1, TUBA3E, UBTD2, UCN, VSIG10L2, WFDC10A, WNT11, ZFP92, ZNF541, ZNF574, ZRSR2, ZSCAN5B
